# EFEMP2

Organism: Homo sapiens
Source: Harmonizome dataset LINCS L1000 CMAP CRISPR Knockout Consensus Signatures
Set type: gene perturbation
Association: gene-gene associations by differential expression of gene A following perturbation of gene B
Measurement: gene expression by L1000 assay

EGF containing fibulin-like extracellular matrix protein 2. A large number of extracellular matrix proteins have been found to contain variations of the epidermal growth factor (EGF) domain and have been implicated in functions as diverse as blood coagulation, activation of complement and determination of cell fate during development. The protein encoded by this gene contains four EGF2 domains and six calcium-binding EGF2 domains. This gene is necessary for elastic fiber formation and connective tissue development. Defects in this gene are cause of an autosomal recessive cutis laxa syndrome. Alternatively spliced transcript variants have been identified for this gene. [provided by RefSeq, Jan 2011] (NCBI Entrez Gene Database, 30008)

Increased expression (249):
XIC, CXCL8, IFI27, CCL20, BCL2A1, CXCL2, TUBB2A, STAT3, SPRED2, EIF5, CXCL13, GPR137B, BIRC3, RNF167, NFATC3, RGS4, IKZF1, CEMIP, SAT1, AOC1, FABP1, CXCL1, MAP1LC3B, ISG20, OAT,
ALOX5AP, DIPK1A, BASP1, IL17RB, LAMC2, FGF1, MT1E, SMURF2, CXCL3, BAMBI, TARP, RELB, ARL4A, LCN2, GPM6B, H2BC5, CST7, VNN1, P2RX5, PITX3, CLDN8, GABRP, SLC26A3, UPP1, MARCKS,
PADI2, JUNB, MCL1, DRC9, KLRK1, ANXA1, CCL5, HSPB1, NTRK2, KLHL24, ADAM12, LSM5, PEG3, PTGES, ISG15, BTK, LEFTY1, FCGR3B, ABHD5, C1orf54, ACP5, OASL, MICAL2, SCGB2A2, MMP12,
SERPINA1, STXBP2, SGK1, HTRA1, RCAN1, MBNL2, DAXX, NBR1, AP2B1, CALB1, SFRP4, H2AC6, GABARAPL1, TAC1, TCN1, MT1G, CAST, DNAJB9, FAXDC2, CD3E, GEM, MT1X, PLAU, KRT14, AK4,
HMOX1, GRB7, HSPH1, CEBPD, ATF3, ALCAM, PTGS2, PENK, CTSK, GNLY, RIOK3, CXCL12, VEGFA, HERPUD1, OLFM4, MXI1, MT1F, MYLIP, HSPA2, TSC22D1, ATXN1, CYP27B1, FTH1, RHOC, TNFAIP3,
PIK3IP1, FKBP11, IKBKE, TIMM22, AKIRIN1, CRELD2, BIK, ITCH, AREG, SERHL2, TPD52, H2BC12, AQP9, ODC1, HSD11B2, CYP1B1, RRAGC, CDH17, NMRK1, IFIT2, LYRM4, LITAF, SLC12A2, CEACAM7, FMO1,
PLS3, EGR3, STK17A, SLAMF7, ISLR, ATP6V1F, IRF6, FXYD3, PLGRKT, OPTN, PDLIM4, SLA, CSF2RB, ARG1, PLAUR, TNFRSF10B, NEDD9, CSRP3, ATP10B, HMGA1, FAIM, FYB1, FEZ1, GALNT11, ZNF277,
NUDT4, RAB5C, CAPN3, ENTPD1, ITK, CD248, PLAT, IGF2BP2, IL2RG, KLF4, VNN2, ZBTB38, IL6, DNAJC7, AVPI1, GRAMD2B, ORC5, MKRN1, FNTA, KCNJ2, XPO7, CXCL5, GARS1, BTG1, DNAJB1,
SRPK2, KMO, TMEM176A, TGIF1, RHOB, BCL3, PON2, NFAT5, PSEN1, BPGM, LY75, GSDMB, RARRES1, ATP5MJ, UBE2H, ABCA8, CYTIP, ZNHIT1, SLC1A4, PDGFRA, MXRA7, RASGRP1, ZG16, RALA, COL17A1,
GATA6, PELI1, GPRC5A, MYO1B, IGBP1, AGTR1, MT1H, SLC2A3, POU2AF1, ZMAT3, NT5E, MAP2K3, PIGR, SLC6A14, POPDC3, PIP, RND3, GADD45A, PDZK1IP1, MCUR1, ITGAV, WSB2, EIF1AX, ADAMTS5

Decreased expression (250):
SSBP2 RPS4Y1 KDM5D EIF1AY ID1 HMGCS1 PAN2 NPTX2 GPX3 PITX1 AMH DDX3Y KCNK3 PPP1R3C GNAS AURKB NMU HHEX ALDH3A1 LYZ SOX11 TMSB15A IMPA2 CD36 ANOS1
FABP5 NTS HMGN3 GABRE MEIS2 PSCA GRB14 REEP1 ETS2 CD40 PPL CRIP2 PHACTR2 CD99 E2F8 DAPK1 DNAJA3 USP9Y HACD1 BEX4 RAB25 CPE H1-10 KIF20A CXCL9
SQLE CST1 FADS1 HNRNPA3 ZNF185 CELSR1 TCF4 GET1 FHL1 MPZL2 SUB1 ADGRG2 HS2ST1 PDZK1 ASPM KIF11 ASPH CNPY3 GNAI1 ACTC1 SERPINB3 NHERF1 CXADR OBSL1 PLK1
MATN2 SMARCA1 ACTG2 COBLL1 LDOC1 FGG WASF1 RET CREBZF PEG10 CA3 KIF18B ESPL1 DES TNS3 CEBPA TACC3 SRC HEBP2 AGT TNNC1 ACTA1 PGD ATP2A2 MB
PXDN SEPTIN10 NREP RAPSN PAFAH1B3 CHGB HS3ST1 DCHS1 SC5D GSTT1 POLR2L KIF23 MYBL2 DLGAP5 PBX1 TBC1D16 PAX6 TGFB1 KRT13 TLE2 SLC37A4 IFT81 FOXF1 CBX5 LMNB2
FZD2 DHCR7 CYB5A PTPN13 TUBGCP3 PAFAH1B1 FBXO5 FABP4 USP7 MGP TRAPPC4 MAP7 CADM1 MFAP4 NXN S100A4 MBOAT7 SKIC2 PRC1 L1CAM ACTB DNMT1 LAMA5 NEIL3 KANK2
APLP2 APOA1 MYOT FCER1A LOX COL4A6 ERBB3 PCP4 KCNN2 NKTR SLC24A3 SNX5 LEF1 PIAS3 FBXO21 BST2 SNHG14 ADAM28 LRP2 CA2 SERPING1 CD164 SLC9D1 MMP2 SPC25
ZDHHC11 NUSAP1 FBLN1 SORL1 PPP1CB TSPO RRS1 LY6D AKR1C3 C2orf68 F13A1 TUBA1A GPC1 S100A8 UBE2N ACAD8 NUP160 PTP4A3 SLC29A1 P3H2 PLCXD1 KCTD14 EFHC1 BMP4 LY6E
ZBED5 BIRC5 SRSF7 SLC19A1 AKT1 CHEK1 RBPMS FARP1 SELENOP CCL2 MNS1 CDCA3 HNRNPH3 C3 FBXO11 MCM10 HYOU1 NUP107 UCP2 KCNS3 PDGFC VANGL1 GTSE1 ARG2 ALDH1A1
TSEN34 CSK NIT1 COL1A2 NINL SRSF1 HMGB1 CTBP1 SYNE3 LIG1 TSFM BCAP31 H2AX TMEM267 APOA2 SRSF6 FOXM1 CST4 PLN PPP2R3B ZSCAN18 TOP2A MAT2A GPC3 ANP32E

Link: https://ncbi.nlm.nih.gov/gene/30008
